Gene list: liothyronine-6602
Species: Homo sapiens
Database: Harmonizome dataset CMAP Signatures of Differentially Expressed Genes for Small Molecules
Set type: small molecule perturbation
Association: gene-small molecule associations by differential expression of gene following small molecule perturbation
Measurement: gene expression by microarray

Increased expression (98):
ABI2, ADGB, ADGRE3, AKR1C2, AKR1C4, ALDOB, APOH, ARL3, ART3, ATP6V0A1, BAAT, BMP15, C3AR1, C8A, CACNA1D, CACNB4, CALCRL, CCKAR, CD101, CEACAM7, COL5A1, COMMD4, DCTN2, DDR2, DDX3X,
DDX6, DEPP1, DRC3, DUSP2, EDN1, ENPEP, ESR1, ESR2, F5, FABP3, FLRT1, FRMPD1, GADD45G, GLB1L2, GNA15, GPC3, H3C11, HLA-DPA1, HTR3A, IGHA1, ING2, IRAG2, KCNAB1, KCNK12, KERA,
KLF13, KLHL22, KLK13, KLK3, LEFTY2, LIME1, LLGL1, LMTK2, MCF2, MED9, MEP1B, MFAP3L, MRPS18C, MTA1, MYF6, NBR2, NUDC, NUP50, PAX8, PCK1, PCM1, PIK3IP1, PIP5K1A, PLXNC1, PPP4R3A,
PROX1, PTPN1, PTPN21, RARG, RECQL5, RFXAP, RGS12, RPS4Y1, SEMA6A, SIRPB1, SIT1, SLC7A8, SMAD5-AS1, SRPX2, ST8SIA4, SYT12, SYT5, TAF1C, TCL6, THRA, TLN2, TRD, UAP1L1

Decreased expression (99):
- ADAT1 (adenosine deaminase tRNA specific 1)
- ALKBH4 (alkB homolog 4, lysine demethylase)
- ALS2CL (ALS2 C-terminal like)
- AOC2 (amine oxidase copper containing 2)
- ARHGEF1 (Rho guanine nucleotide exchange factor 1)
- ARID3A (AT-rich interaction domain 3A)
- ARID3B (AT-rich interaction domain 3B)
- ARMC6 (armadillo repeat containing 6)
- BCL9 (BCL9 transcription coactivator)
- BEX4 (brain expressed X-linked 4)
- BTBD2 (BTB domain containing 2)
- C1QTNF1 (C1q and TNF related 1)
- CAMKMT (calmodulin-lysine N-methyltransferase)
- CATSPERZ (catsper channel auxiliary subunit zeta)
- CCNO (cyclin O)
- CDK3 (cyclin dependent kinase 3)
- CLDN4 (claudin 4)
- CNN2 (calponin 2)
- CPLANE1 (ciliogenesis and planar polarity effector complex subunit 1)
- CRISPLD2 (cysteine rich secretory protein LCCL domain containing 2)
- CYP2R1 (cytochrome P450 family 2 subfamily R member 1)
- DBF4B (DBF4B-CDC7 kinase regulatory subunit)
- DENND2B (DENN domain containing 2B)
- DNAL4 (dynein axonemal light chain 4)
- DYNC1I1 (dynein cytoplasmic 1 intermediate chain 1)
- EMP3 (epithelial membrane protein 3 (MAM blood group))
- ERCC4 (ERCC excision repair 4, endonuclease catalytic subunit)
- EYA4 (EYA transcriptional coactivator and phosphatase 4)
- FAM50B (family with sequence similarity 50 member B)
- FANCE (FA complementation group E)
- FAT4 (FAT atypical cadherin 4)
- FBXL7 (F-box and leucine rich repeat protein 7)
- FBXO2 (F-box protein 2)
- FUT1 (fucosyltransferase 1 (H blood group))
- GABRR2 (gamma-aminobutyric acid type A receptor subunit rho2)
- GBX2 (gastrulation brain homeobox 2)
- GDAP1 (ganglioside induced differentiation associated protein 1)
- GLS2 (glutaminase 2)
- GNA14 (G protein subunit alpha 14)
- GPALPP1 (GPALPP motifs containing 1)
- GRWD1 (glutamate rich WD repeat containing 1)
- HDAC11 (histone deacetylase 11)
- IFI35 (interferon induced protein 35)
- IPO8 (importin 8)
- IPPK (inositol-pentakisphosphate 2-kinase)
- LIG4 (DNA ligase 4)
- LOC730101 (uncharacterized LOC730101)
- MACF1 (microtubule actin crosslinking factor 1)
- MCC (MCC regulator of Wnt signaling pathway)
- MDFI (MyoD family inhibitor)
- MTERF4 (mitochondrial transcription termination factor 4)
- NCS1 (neuronal calcium sensor 1)
- NDRG4 (NDRG family member 4)
- NECAP2 (NECAP endocytosis associated 2)
- NFIX (nuclear factor I X)
- NFKBIL1 (NFKB inhibitor like 1)
- NOTCH1 (notch receptor 1)
- PADI1 (peptidyl arginine deiminase 1)
- PAK3 (p21 (RAC1) activated kinase 3)
- PGCKA1 (PDCD10 and GCKIII kinases associated 1)
- PLD2 (phospholipase D2)
- PLD3 (phospholipase D family member 3)
- PLEKHO1 (pleckstrin homology domain containing O1)
- POLM (DNA polymerase mu)
- PPP2R3B (protein phosphatase 2 regulatory subunit B''beta)
- PRAME (PRAME nuclear receptor transcriptional regulator)
- PRCC (proline rich mitotic checkpoint control factor)
- PRSS8 (serine protease 8)
- PSKH1 (protein serine kinase H1)
- PTK6 (protein tyrosine kinase 6)
- RRAGB (Ras related GTP binding B)
- SARM1 (sterile alpha and TIR motif containing 1)
- SCIN (scinderin)
- SIRAL2 (SIR2 antiphage like 2)
- SLC25A10 (solute carrier family 25 member 10)
- SLC39A7 (solute carrier family 39 member 7)
- SLITRK5 (SLIT and NTRK like family member 5)
- SMARCD3 (SWI/SNF related BAF chromatin remodeling complex subunit D3)
- SRD5A3 (steroid 5 alpha-reductase 3)
- STAC (SH3 and cysteine rich domain)
- TAOK1 (TAO kinase 1)
- THOP1 (thimet oligopeptidase 1)
- TMEM242 (transmembrane protein 242)
- TNFSF9 (TNF superfamily member 9)
- TRMT2A (tRNA methyltransferase 2A)
- TRPV6 (transient receptor potential cation channel subfamily V member 6)
- TUBA3C (tubulin alpha 3c)
- TXLNG (taxilin gamma)
- UBL4A (ubiquitin like 4A)
- VPS33A (VPS33A core subunit of CORVET and HOPS complexes)
- WFDC2 (WAP four-disulfide core domain 2)
- YOD1 (YOD1 deubiquitinase)
- ZFP30 (ZFP30 zinc finger protein)
- ZNF141 (zinc finger protein 141)
- ZNF214 (zinc finger protein 214)
- ZNF232 (zinc finger protein 232)
- ZNF510 (zinc finger protein 510)
- ZNF816 (zinc finger protein 816)
- ZNHIT1 (zinc finger HIT-type containing 1)
